Organism: Homo sapiens
Source: DSigDB
Evidence: expression signature from Connectivity Map microarrays

Up in MCF7 cells (1):
S100A8

Down in PC3 cells (12):
ATP6V1A, CCN1, EIF4A1, F2RL1, MET, NOTCH2, PSEN1, RANGAP1, SLC16A3, SNORA48, SNORA67, SNORD10

Compound: procainamide
